# CPC004 HA1E 6H-gitoxigenin-10.0

Organism: Homo sapiens
Source: Enrichr library LINCS L1000 Chem Pert
Set type: genes differentially expressed after treatment with a drug or compound
Resource: https://clue.io/

Up-regulated or higher (90):
ABCA5 ABCA6 ACAA2 ACSF2 ADAM17 ADCY2 AKR1C3 ALDH7A1 ALG12 ALOX5AP ANP32A APLNR AQP1 ARHGAP19 ARHGAP22 ARHGAP28 ARL2BP ARRB2 ATP5F1D ATXN10 ATXN2L BDH2 BRD3OS CA4 CCL18
CENPS CLCN7 CLCNKB CLN8 COPZ1 CXCL2 DLEC1 DTNB FAM234B GFAP GTF3C2 H2BC8 HDAC6 HGD HIC2 HLA-DRA HTR5A HUNK HUS1 IDH3A IMPG1 INO80B ITGB4 ITPR1 KAT8
KCNJ3 KIF5C LOC81691 LTBP4 MIS18A MRPL24 MSRA NABP1 NALF2 NEU2 NEUROD6 NOTCH1 NOX4 NPAS2 NRG1 OR2B2 OSBPL7 P2RY14 P2RY2 PATJ POU3F2 PPP1CA PPP2R5D PPP6R1 PREPL
PRPF18 PRPF40A PSMB5 PTPRF RAD50 RBCK1 SH3BP5 SYK TAF6 TMEM63A TSKU WFDC8 XBP1 XYLB ZNF768

Down-regulated or lower (75):
ABCB6 ABHD5 ADH5 ADRA1A AGFG2 AMBN APOOL ARMCX6 ATP2C1 ATP8A1 BBIP1 BBS4 BCL7A C2CD5 C3 C3AR1 C5 CALM1 CAPRIN1 CASP6 CCNH CENPC CEP85 CPNE6 CSPG4
CYB5B CYP3A43 CYREN DENR DHRS2 DOCK6 DPYD EDNRB EHD1 EIF3A EML3 FAM163A FASTKD2 FBXL6 FEV GDI2 GPR37 HADHB HDGFL3 HSPH1 IGHM KXD1 LYRM1 MAN2B1 OXA1L
OXSM PCDH1 PLXNA1 PODXL POP5 PPP1R17 PSMA7 PTK2B RFC2 RFX1 RPA1 RPL18 SIKE1 SLC19A4P SLC22A1 SLC30A10 SLC38A6 SLC3A2 SPPL2B SQLE SSTR3 TBC1D31 TP53BP1 ZNF451 ZNF586
